# 4-Nonylphenol-20 mg/kg in Corn Oil-Rat-Liver-1d

Organism: Rattus norvegicus
Source: Enrichr library DrugMatrix
Set type: genes differentially expressed in rat or human cells and tissues after a compound
Resource: https://ntp.niehs.nih.gov/drugmatrix/

Up-regulated or higher (327):
Aadat, Abat, Abcc6, Abhd2, Abtb1, Acaa2, Acadm, Acads, Acox1, Acsl1, Adh4, Adi1, Adora3, Adra2b, Adtrp, Agpat2, Agt, Ak2, Ak3, Akap8l, Akr1d1, Akr7a3, Alas1, Alb, Amacr,
Ang, Anpep, Aox1, Apoa1, Apoa2, Apoa5, Apoc1, Araf, Arf5, As3mt, Asgr2, Asxl1, Atp5f1d, Atp5mc3, Atp5mf, Baat, Banf1, Bmp1, Bola1, Bri3, Bsg, Btf3, C1qc, C1s, C3,
C5h1orf50, C9, Ca5a, Calm2, Camk1, Canx, Capn15, Cbs, Ccs, Cebpa, Cela1, Ces1c, Ces1e, CES5, Cfi, Cib1, Cldn3, Clta, Clu, Cmc1, Cmpk1, Col18a1, Cope, Cops9, Copz1,
Cox7b, Cp, Cpb2, Cpq, Cpt1a, Cpt2, Crot, Csad, Csde1, Csrp1, Cstb, Ctbs, Cth, Cxcl12, Cyb5a, Cyp2a2, Cyp2j3, Cyp3a18, Cyp3a23-3a1, Cyp4f6, Cyp51, Cyp7a1, Cyp8b1, Dapk1, Dcxr,
Ddc, Decr1, Dhrs3, Dhtkd1, Dio1, Dnajc12, Dpys, Ebp, Ebpl, Eci3, Edf1, Eef2, Ehhadh, Ei24, Eif3h, Emc3, Ephx1, Etfb, Faap24, Fabp1, Fabp7, Fads2, Fam162a, Fbp1, Fetub,
Fgb, Fgf9, Fh, Fmo1, Fmo5, Foxa2, Ftcd, Fth1, Furin, Fzd5, Gabarap, Gadd45gip1, Gamt, Gc, Gcgr, Gch1, Gclm, Gdf15, Ghdc, Ghr, Gjb1, Glod5, Gls2, Grhpr, Gsta3,
Hacl1, Hadh, Hadhb, Hao2, Herpud1, Hexa, Hhex, Hibadh, Hmgb1, Hmgcs1, Hoga1, Hrg, Hsd17b10, Hsd17b12, Hsd17b2, Hsd3b7, Ibsp, Icam1, Idi1, Il1rap, Isca2, Itgbl1, Itih4, Ivd, Katnbl1,
Klf9, Pnp, Klkb1, Lactb2, Lamtor2, Lamtor4, Lcat, Ldhal1, Lgals8, Lipc, LOC100910973, Lypla1, Macrod1, Man1a1, Map2k5, Masp2, Mbl1, Mfn2, Mgat3, Mgst1, Mif, Mlycd, Mrps14, Mrps28, Mrps5,
Msrb1, Mst1, Ndfip1, Ndufa5, Ndufb10, Ndufs2, Ninj1, Nit1, Nit2, Nlgn2, Nme1, Nop10, Npc2, Npm1, Nudt4, Oas1k, Os9, Osgin1, P4hb, Pabir1, Papss1, Pbld1, Pck1, Pdcd6, Perp,
Pgrmc1, Phpt1, Pigr, Pklr, Pld2, Plg, Pc, Polr2f, Pon2, Popdc2, Ppdpf, Ppm1a, Ppp1ca, Ppp4r3a, Prdx1, Proc, Psmb3, Psmb4, Psmd9, Psme1, Pts, Pxmp2, Pyroxd2, Rab5if, Rai14,
Ran, Rdh7, Reep6, Retsat, Rida, Rnase4, Rnls, Rpl10, Rpl10a, Rpl29, Rpl32, Rpl35a, Rps10, Rps11, Rps5, Rps6, Rps7-ps20, Rps8, Rpsa, Scp2, Sdc2, Sdf4, Sdhd, Selenbp1, Selenop,
Selenow, Serpina11, Serpina3c, Serpina3m, Slc22a1, Slc22a18, Slc25a10, Slc27a2, Slc2a2, Slc37a4, Slc38a4, Slc4a2, Slco2b1, Smpdl3a, Srsf11, Stac3, Stard10, Stbd1, Stmp1, Suclg1, SULT1C1, Sult1e1, Sult2a1, Tars1, Tgoln2,
Timm10b, Timm13, Timm17b, Tln1, Tmbim6, Tmem14c, Tmem150a, Tmem205, Tmem223, Tnfsf12, Tomm20, Tram1, Tsc22d1, Ttn, Tuba1b, Ugp2, UGT1A6, Ugt2b15, Ung, Uqcrh, Vdac2, Vkorc1, Vps29, Vtn, Wbp1l,
Ybx1, Zfp354a

Down-regulated or lower (273):
Ddhd1, Swi5, Hspa8, Kank1, Pgam1, Dhrs1, Upb1, Ndufb8, Gpha2, Srsf5, Urod, Cxxc5, Nedd8, Map4k3, Aldh3a2, Urah, Nedd4, Tm4sf4, Psmb7, C18h18orf32, Cdh17, Psmc2, Rack1, Spp2, Cyp2c11,
Avpr1a, Top1, Cyp2c22, Cavin3, Sptbn1, Asgr1, Plpp3, Sf3b2, Stt3b, Ddx1, Pfdn5, Stmn1, Pecr, Trappc13, Prkd3, Clpx, Psme4, Serpind1, Hp, Osbpl9, Tat, Spcs3, RGD1561181, Reln, Haao,
Alcam, Samm50, Arl1, Sod2, Tcp1, Tspan12, Gspt1, Sdhb, A2m, Smim14, Akr1a1, Srrm2, Slc22a7, Rita1, Sypl1, Gnmt, Enpep, Hspe1, Nfib, Smad5, Secisbp2l, Echs1, Rps17, Nipsnap3a, Jun,
Snx3, G0s2, Ube2b, Ceacam9, Atp5mc1, Pdia3, Serpina10, Sult1a1, Vps51, Lamtor1, Zfp36l1, Hmga2, Hspa5, Cyp17a1, Gjd2, Tmed7, Serp1, Kcna2, Eif4g2, Pnrc1, Fasn, Acp2, Tmem176a, Itpa, Cyp1a2,
LOC100125365, Tst, Akap4, Rtcb, Ca3, Creld2, Eif4a1, Txndc12, Sub1, Kgd4, Khk, Vegfa, Sc5d, Bmal1, Sec22b, Pgap6, Lamp2, Rps19, Ubl3, Unc5a, Rpl23, Ccdc47, Rab29, Esd, Nipsnap1,
Tbca, RGD1309362, Mat1a, Gbe1, Adipor2, Cyp2e1, Nr1h4, Adora1, Sult1c2a, Hal, Tmed9, Tmem97, Srd5a1, Manf, Nme2, Use1, Tsku, Nrep, RGD1565157, Cnot10, Cdipt, Rpl12, Cisd3, Hmgn1, Prodh2,
S100b, Creg1, Mdh2, Pemt, Xpo7, Mrfap1, Wdr11, Cdo1, Insyn1, Hprt1, Serping1, Cisd1, Slc25a25, Pdia4, Nfe2l2, Ssna1, Abtb2, Mal2, Uso1, Fam98a, Psmd13, Echdc1, Mrps7, Gdi2, Ndufb5,
Gstt3, Hsd17b6, St3gal6, Atp1b1, Ndufb11, Ubl4a, Actl6a, Eif2s2, Gars1, Pon1, Gnpnat1, Tmem147, Coa5, Glul, Ldha, Prelid1, Ppa1, Rps20, Rnf10, Sar1b, Tmpo, Uqcrc2, Nsdhl, Adh1c, Mpc1,
Uba2, Txn1, Pdia5, Ankrd13c, Gstm1, Cpeb4, Serf2, Rps15, Fndc3a, Tubb4b, Gda, Auh, Id2, G6pc1, Ppp1r3c, Pccb, Ufsp2, Prpsap2, Acly, Lypla2, Mrps30, C1qbp, Cdh1, Bkgd, Cul3,
Gk, Erp29, Apcs, Atp6v0b, Acsl4, Wdr83os, Pttg1ip, Ahcy, Rbbp7, Selenof, HSD3B, Phb2, Timm8a1, Btg2, Mrpl28, Fcgrt, Atp6ap2, Rcbtb2, Cops4, Psmg1, Mrps35, Rrp7a, Cd302, Eif5b-ps1, Cycs,
Ugdh, Rarres2, Cept1, Pacc1, Pah, Lhpp, Pmvk, Cyp2c6, Derl1, Sert1, Fahd2a, Acadl, Timm17a, Tfrc, Fbxo7, Arcn1, Apoe, Mtarc2, Prodh1, Tmem50a, Pcbp1, Mcee, Lage3
